Set: CPC006 SNGM 6H-nifedipine-10.0
Species: Homo sapiens
Database: Enrichr library LINCS L1000 Chem Pert
Set type: genes differentially expressed after treatment with a drug or compound
Resource: https://clue.io/

Up-regulated or higher (104):
CNOT8, ADCY9, ADGRG1, ACTG1, SYNGR3, ZWILCH, CYP3A7, TACC2, SOS2, KRIT1, CLSPN, DCAF10, ABCE1, ENDOU, CRAT, CACFD1, ZSCAN5A, TOMM70, MAPKBP1, CD24, CD207, CIRBP, TALDO1, CENPM, SH3BP5,
CD40, PTPN22, CDH3, AGRN, PPFIBP2, CD55, PTMA, TMEM94, ABCA1, ITGB5, GRID2, C6orf47, TRIM13, C2CD5, GNB1L, AFF1, HES1, BRD3OS, NAV2, HNRNPA3, ERLIN1, ACSBG1, ALDOB, AKT3, EHMT1,
ETHE1, PKP3, ACO2, RTN3, PTK2B, DDX56, ATP6V0A1, TCF12, EIF3G, CREB1, ATP8A1, TANC2, EPB41L1, BCL2L10, FAM13B, CNOT3, CLN5, INF2, B9D2, ACTC1, EGOT, ZSWIM1, CNPPD1, CDHR1, AK2,
FAM53B, ZWINT, TDP2, LILRB3, JUN, HUS1, DGKZ, ITGB6, BAZ2A, ERG, CRB1, CCL5, HNF4A, CEP97, ATP6V0C, ING1, KLHL41, CCDC91, SPATA6, SPATA7, ARL6IP4, ALG12, CYP51A1, ASRGL1, TMEM132A,
AURKA, ST8SIA3, EDA, GGCX

Down-regulated or lower (116):
ABCC6, ABCC8, ACKR1, ACSF2, AHI1, AKT1, ALDH4A1, ALMS1, ALX3, ANAPC5, ARHGAP24, ASAH1, ASB8, ATN1, ATP5F1D, ATXN10, B4GALT7, BBIP1, BCLAF1, BIN3, BLK, BTD, BZW1, CAST, CBFA2T2,
CCKBR, CCL22, CD164, CDC16, CDH6, CDKN2D, CILP, CLEC1B, CNOT4, COLGALT2, COPZ2, COX7C, CPA2, CTSS, CTSZ, CUL9, CYP1A1, DBNDD1, DBP, DDX17, DECR2, DEFB1, DHRS2, DRD1, DTNA,
ECHDC2, EGR1, ELF2, ELSPBP1, EPHX2, ESRP1, FLJ11292, GABBR2, GAP43, GM2A, GNAT1, GOLPH3, GPRASP3, H4C4, HAVCR1, HDGFL3, HUS1, IER3, IL16, IL6ST, IREB2, ITGA8, KAT7, KHDRBS3, KLHL35,
KLK13, L1CAM, LDAH, LDB3, NPAS2, NR3C1, NR4A3, NTRK2, NUP93, OR2W1, P2RY14, P2RY2, PAGR1, PHKA1, POLR1HASP, PPP1CA, PRKCI, PRY, PTK2B, RAB5C, RBCK1, SNAP25, TANK, TCF20, TLE1,
ZNF783, ZNF79, ZNF821, ZNF839, ZNF84, ZNF93, ZNHIT1, ZNHIT2, ZNHIT3, ZNHIT6, ZNRF4, ZP2, ZPBP, ZRSR2, ZSCAN12, ZYX
